Silenced gene: BRSK1
Species: Homo sapiens
Database: CM4AI KOLF21J CRISPRi Gene Perturbation Atlas, Harmonizome

Up-regulated genes (266):
MOS, TTC33, ACP7, LTK, HBA2, ABRACL, THEMIS, AIFM3, FXYD2, FMO2, AR, BSND, PCDHB10, LYVE1, ABCC11, MUC6, NME6, HAS1, FZD8, TF, TCN1, VWC2L, GRP, ZNF763, MAP1LC3C,
GUCY1A1, THOC6, IDI2, BATF, ZSCAN9, SLC24A5, FSHR, PAG1, TNFRSF6B, PCDHGA8, LRRC55, PLN, DRAM2, ADAM7, GFY, CALCA, TGM1, ANXA1, ANO10, GP1BB, LEMD3, HYAL2, PPFIA1, PRMT2IP, PPP1R14A,
STX17, FAM180B, KCNF1, ZNF302, GP1BA, MST1R, GPR50, FOXA1, FOXB1, SPMIP10, MOB3B, CHRFAM7A, MTTP, TMEM45B, C1orf105, FADS6, ZNF34, MPIG6B, ALDH7A1, CRYM, SLC4A1, RSPH10B, DMRT1, SYNGR1, DNAI7,
FCER2, NWD2, PCDHB13, IGIP, CPHXL, SHISA3, SOWAHB, PRTG, LGSN, ZNF689, RAB30, CCDC60, FAM228A, FZD1, FAM107A, ZSCAN4, SLC39A7, ARPC2, RNF39, PPARA, GSTA1, LRRC25, CLDN34, PAGE4, CD27,
ITGA7, MSR1, TSR2, CTNND2, APOB, CXCL13, DLK2, GJA10, SCNN1B, TMPRSS6, EIF3CL, PAX5, PRDM7, SKIC8, NPPA, OR56B1, MYBPC3, PNPLA1, U2SURP, KRTAP5-10, CT55, POLR2J2, CST1, CALHM4, SULT2B1,
TREML1, BTNL9, TESPA1, LOC114841035, TAF9B, ZC3H7A, GRM6, BPIFB3, CSNK2A2IP, PINX1, CLXN, PTGS1, STRIP2, IL17REL, ACE, SLC22A24, C1orf53, TCF4, GPR3, CXCL2, TRIM7, BRDT, SLC15A5, DCAF8L2, NLRP10,
TMPRSS11F, INSYN1, OPN1SW, CDH5, TM4SF19, HRCT1, CCR7, TPSG1, C8B, BTK, TOGARAM2, GPT, A1CF, SYCP1, IRX4, SMIM43, TRIM15, LANCL3, TENT5D, IL13RA2, HPD, GLUD2, SCN7A, KAZALD1, USP51,
TRIM50, OR51M1, TMEM121, TMEM72, CPO, MYBPHL, MYOZ2, CEACAM21, PLA2G2C, FBRSL1, TBC1D26, PROK1, DNAH14, C1orf232, RASSF10, UBE3D, EBI3, BTN3A3, KCTD11, TPTE, POU4F1, CD38, AMN, MAB21L1, PLCH1,
HS3ST5, EZHIP, CUL4B, LARP4B, ZNF804B, ARMCX5-GPRASP2, RGS8, C7orf57, PCOLCE2, KCTD4, TEX12, NKPD1, XCL1, GALR2, C11orf91, C4orf54, ZBTB46, RSPO1, LMX1A, TAF7L, HSPA1L, MIOX, HES2, DIPK1C, CLEC19A,
P2RY13, AKIRIN2, IRAG2, NINJ1, CENPA, KCNH3, OR52A5, PACSIN3, SLCO1B1, ADAMTSL5, DKK2, DLG4, FXYD6, CER1, RGS11, CAPN12, EVPL, DLAT, FAM229A, GOLGA8N, HPCAL4, DUSP8, PERM1, EXTL1, MSANTD1,
CCDC83, CD19, HCRTR1, LMNTD1, PNMA2, FAM81B, AVPR1B, WIPI2, SERPINB11, ESYT3, CHRM4, UPB1, ZNF492, USP50, SCIN, CD163L1
